Organism: Homo sapiens
Source: Harmonizome dataset LINCS L1000 CMAP Signatures of Differentially Expressed Genes for Small Molecules
Set type: small molecule perturbation
Association: gene-small molecule associations by differential expression of gene following small molecule perturbation
Measurement: gene expression by L1000 assay

Increased expression (32):
C2CD2 PLAAT3 ASNS ARMCX6 PLAT ABCB1 CPB1 MTSS1 TPSAB1 STK26 STC2 TBL1X MAMLD1 RBPMS 1060P11.3 CHMP4A SLC16A6 SLC24A3 SQLE CRISP3 NAV2 CREB3L2 SCGB2A2 CRISPLD2 HERPUD1
CDC42BPA EIF2AK3 PYCR1 LDLR CTH HMG20B HMGCS1

Decreased expression (69):
ADM, ANXA1, APOE, ASPH, ATP13A3, C6orf62, CA2, CANX, CAPRIN1, CBFB, CDV3, CHI3L1, CLIC4, COPA, CPD, DDX3X, DHX9, EIF2S3, EIF5A, ELAVL1, ENO1, ENPP2, ERLIN1, F2RL1, FABP5,
FKBP5, FN1, GJA1, HACD3, HSPD1, ID2, IKZF1, IPO13, ITGA6, KCTD12, LAMA4, LGALS3BP, MAT2A, MCL1, MOB1A, MYO1B, PICALM, PRKAR1A, PTBP1, RRM1, SCARB2, SCD, SELENOP, SERPINA3, SLC16A1,
SLC39A8, SPTBN1, SRPRA, SRSF1, SRSF6, STIP1, TF, TFDP1, TFRC, TGFBR2, THBS1, TMEM70, TMPRSS2, TMX1, TRAM1, TWF1, WAC, WDR1, YWHAZ

Set: BRD-A81177136_-666_HEPG2_6.0_h_10.0_um
